Organism: Homo sapiens
Source: KnockTF
Method: differential expression after knockdown or knockout of a transcription factor or cofactor; direction is not given

Most changed genes, in the source's order (500):
NELL2, NCKAP5, FRK, ELOVL2, GDAP1, NPY1R, MLLT11, CRISPLD1, ITM2A, CLIC3, PRRG1, PSENEN, PCDHB16, SLC7A11, CHAC1, PLEKHH1, ZNF623, TFF3, MAP4K3, GPAT3, EGR3, IFI6, HES4, IGDCC4, ENPP5,
C12orf60, APOD, BST2, CPLX1, KBTBD6, NPY5R, IGSF1, ACSL1, COL21A1, SLC39A7, CCNYL1, FREM2, PSAT1, OSTM1, NAP1L2, TRANK1, ZNF616, NIPSNAP3A, DDX60, BAX, CENPQ, SCUBE2, CMPK2, GBP3, WNT2B,
NECAB1, SPAG1, FSIP1, MYPOP, ELOVL6, RRAGD, ECH1, SCIN, SYTL5, TBCCD1, PDZD8, RAB39B, S100A2, DOCK10, TMEM268, SLC6A14, NFKBIZ, ZIC2, IFIT3, CHAC2, BSG, RPS6KC1, PKIB, WASF3, GMCL1,
MAN1A1, TET1, IGSF5, SPDYE2, KDM1B, SHCBP1, C4orf46, AP1M2, PLEC, ENC1, CAV1, GHR, CBLL1, FAIM, PRKAR2B, CRKL, POLR1G, OTUD6B, PRSS16, LONRF3, TMEM123, IFI44L, FZD7, ZNF223, DISP2,
ABCA12, HADHB, GRAMD1C, ZNF738, PALM3, MOCS2, LIMA1, PIGW, IFIT1, HERC5, PEX12, FAR1, H3C2, ZNF260, AGL, GALNT7, RFX7, TAF1A, RERG, MEGF9, NUP58, H2BC11, PHGR1, RAB8B, MSMB,
YEATS4, DNAJB9, NEU2, PPID, KLK11, DTX3L, RHOBTB1, RPPH1, TRIM16, HOXA1, KLHL13, RFWD3, ALG10, DCAF17, IRS1, NAF1, NKIRAS1, ZNF184, ZHX1, SLK, SHISA2, PTGR2, PRMT3, TTC7B, P2RX5,
VPS37A, ERLIN2, DUSP5, GPR158, LYRM7, PCP4, FBLN2, CYP1A1, RAI14, ISOC2, IFRD1, CFL2, NPNT, PPM1E, ADAMTS19, LOC646903, CPSF1, GPX8, SURF1, RNF149, NUBPL, SGPP1, GCLM, CIMAP1D, SHPRH,
CASKIN2, RBM12B, UBQLN2, ENTPD1, FUT4, KCNJ8, RAMP3, IRAK1BP1, RHOBTB3, HSD17B11, CPSF2, PHLDA1, PCDHB8, PLS1, MGP, MIGA1, ZNF805, MIR34A, MANEA, HMGCLL1, CALCR, GNE, ZBTB34, MBIP, YPEL3,
SPAST, ACADM, BDH2, STT3A, LRRC57, MUCL1, GNPDA2, MICB, IMPA1, ARL13B, RNF138, DNAJB6, ANP32E, SAMD9, AGPAT2, HSF2, UBP1, SGMS1, ZNF45, IGFBP3, SMURF2, ARL5B, CHUK, GFPT1, PAGE5,
SRSF6, SULF1, HAND2, PGR, MAP7D1, C9orf40, XPOT, SLC12A2, SOX11, SERP1, MIA, CPOX, PPRC1, PSPH, SMAD7, SCG2, MTHFD2, USP18, ANKRD6, XK, ZNF329, QRICH2, LAMC1, AEBP1, SYBU,
DCLRE1A, LOC257396, EFR3A, DDX55, C1orf226, CNOT12, SLC25A43, ACTR3C, RRAS, PHKA1, HPS5, GNB2, UST, SOX2, KIF21A, VLDLR, LOC100190986, EIF5A, PARP9, PRLR, LGALS1, SLC7A6, C1orf174, ARPC4, RAC3,
KCTD9, NAGK, ADAMTS14, CLDN9, TRMT6, KLF10, SPIN4, BBS10, PAQR7, DYNLT3, NME3, AP1S1, ABCB10, MTMR4, PPM1B, ZNF280C, AMD1, SASH1, TNFRSF12A, HDX, MMEL1, FICD, SPATA2, APPL2, TMEM45A,
CDC42BPB, SKIC3, HSPA4L, ZNF850, CDC6, DDHD2, ZDHHC1, NUDT13, IGFBP6, PM20D2, TESK2, MCM6, MPPED2, HPDL, PUS7, SLC68A1, SMAD1, IMMP1L, CSGALNACT2, NDRG3, KBTBD7, MID1IP1, UHRF2, PROCR, MYO1A,
TMEM160, COMMD2, KIF16B, GORAB, NBPF4, LRP8, HEATR4, ELF5, PDP2, NPEPPS, RSPRY1, FLVCR1, HSD17B6, S100A5, JPH1, PRORSD1P, EPDR1, TRIM59, KRT6A, GFRA1, PHF12, SOCS6, GIMAP2, PPP4C, SERTAD3,
UBE2S, SLC25A32, C1orf210, MAP3K12, CDKAL1, PPIB, SLC31A1, RNF166, SALL4, OPRD1, TRIM5, PRDX5, LAMB2P1, SPOPL, SLC44A3, CBLB, FKBP10, CHRNA5, THAP5, KRT33A, MICALL1, B3GALNT1, NFKB1, ASCL1, A1BG,
SEC23A, POC1B, CHSY1, SETBP1, CUTA, ZNF594, ABHD14B, GEMIN5, MANEAL, DMRTA1, MARS2, ATP2B4, DSG2, SACM1L, ERAL1, SNX16, ITGA2, ZNF367, CCNJ, SLC16A2, SARS1, CENPE, BLZF1, ARHGAP32, ST3GAL5,
YTHDF3, ARMCX1, NUP160, PIN1P1, ARMCX2, ZCCHC9, IFIT2, HEATR5A, ZNF708, DHRS11, GPRASP3, CDC7, MAS1, WIPI1, MPIG6B, PBX3, TMEM154, PCDHB14, RGS2, ZNF687, DNASE1L2, RNF43, LENG1, RPAP1, PRTN3,
S100P, OR51I1, ZNF711, MFAP3, PANK3, HPS3, TEKTL1, SLC16A14, H2AC14, EXOC3L2, MZT2B, SPMIP3, RNF11, PIP4K2A, ADRA2A, RPL36A, WDHD1, BRSK2, HYMAI, CDKN2AIP, UBA2, NFXL1, CDC25B, TTI1, IDH1,
CENPK, KRIT1, NANP, MND1, AIDA, ZNF526, PLEKHA1, KCNK2, VPS33B, COL23A1, NMU, LOC728819, SECISBP2L, GALNT1, VPS36, NDP, TMEM38B, CKS1B, CHADL, ADHFE1, MTRF1, SPNS2, KLHL15, UTP23, IMPACT,
MAP4K5, GSC, ATP7B, CD27, HMG20A, AIMP1, ELOVL7, SLC7A5, THUMPD1, HCP5, DRC10, C1orf52, MAPKAP1, OTUD3, ABHD15, CAP2, LILRA6, DCK, SMAP2, CORO2A, TRMT11, MACIR, RNASEL, KRT23, SVBP

Perturbed factor: BCL2 (DataSet_03_023)
